Organism: Rattus norvegicus
Source: Enrichr library DrugMatrix
Set type: genes differentially expressed in rat or human cells and tissues after a compound
Resource: https://ntp.niehs.nih.gov/drugmatrix/

Up-regulated or higher (279):
A2m, Aadat, Acadvl, Acox2, Acta2, Adam10, Adra1b, Agt, Akr1a1, Alb, Amigo3, Apoa1, Arf4, Arf5, As3mt, Asic3, Asic4, Tat, Atp5mc1, Atp5mc3, Atp6v0b, Btg2, C18h18orf32, C1qb, C3,
C4bpa, C4bpb, Cbs, Ccng1, Ccr5, Cd302, Cd63, Cdc45, Cdc50a, Cebpd, CES5, Cfi, Cisd3, Clic2, Clu, Cmpk1, Col18a1, Col4a1, Copa, Copb2, Cope, Cox7b, Cp, Cpb2, Cpn1,
Cpt1a, Creld2, Ctsl, Ctss, Cxcl1, Cycs, Cyp2c22, Cyp3a23-3a1, Dazap1, Dcn, Ddx1, Derl1, Dnajc15, Dnajc3, Dph3, Dusp11, Dynll1, Eef1b2, Lbp, Eif2s1, Eif2s2, Eif4a1, Emc3, Emc6, Enc1,
Etf1, F10, F5, Fetub, Fgb, Fkbp11, Fmo5, Furin, Gabarap, Gadd45a, Gda, Gdf15, Gdi2, Ghdc, Gnpnat1, Herpud1, HIAT1, Higd2a, Hmox1, Hpn, Hrg, Hspa13, Hspa5, Hspa8, Hspe1,
Ibsp, Immt, Irak1, Isyna1, Itih3, Itih4, Jagn1, Jam2, Jtb, Junb, Katnbl1, Kcna2, Kdelr1, Kdelr2, Kmt2b, Lamp2, Lcn2, Ldhal1, LOC679725, Lrg1, Lsm8, Lsr, Lurap1l, Manf, Mat1a,
Mbd3, Mbl1, Mfsd2a, Mgat2, Minpp1, Mrps5, Myd88, Nap1l1, Ncl-ps1, Ndufb5, Nherf1, Ninj1, Nme2, Nomo1, Nptxr, Npy1r, Nqo1, Nrbp2, Nsa2, Nudt4, Nupr1, Odc1, Orm1, Os9, P4hb,
Pabir1, Pbld1, Pck1, Pcolce, Pcsk6, Pdcd2, Pde2a, Pdia4, Pdia5, Pfdn1, Pfkfb1, Pgap6, Pitpnb, Pla1a, Plac8, Plrg1, Plxnb1, Pnpla2, Ppcs, Prkar2a, Proc, Psma6, Psmb3, Psmc4, Psmd12,
Psmd13, Psmd4, Rab17, Rab5if, Rack1, Rai14, Ran, Rbis, Rbm25l1, Rbm3, Rbm8a, Rdh16, Retreg1, Rexo2, RGD1561181, Rnd2, Rnf139, Rpl10a, Rpl23, Rpl29, Rpl32, Rpl39, Rpl6, Rps10, Rps11,
Rps15, Rps17, Rps19, Rps20, Rps3a, Rps5, Rps6, Rpsa, Rrp7a, S100a9, Sar1b, Sars1, Sdf2l1, Sds, Sec11c, Sec22b, Sec23b, Selenof, Serf2, Serpina10, Serpina11, Serpina3m, Serpina3n, Serping1, Shmt2,
Slc38a2, Slc38a4, Slpi, Smad5, Smim14, Smpd1, Smtn, Sod2, Sorbs1, Spcs3, Spon2, Srm, Ssr1, Ssr2, Stap2, Stat3, Sult1a1, Taldo1, Tarbp2, Tgoln2, Timm10, Timm13, Timm17a, Timm8a1, Tm4sf4,
Tm9sf2, Tmed10, Tmed2, Tmed7, Tmed9, Tmem176a, Tmem248, Tmem97, Tnfrsf9, Tor1a, Tprg1l, Tram1, Trir, Txndc12, Tyrobp, Ube2b, Ube2g2, Uggt1, Uqcrh, Uso1, Vmp1, Vps51, Vtn, Wbp1l, Wdr12,
Wsb2, Yrdc, Zeb1, Zfp536

Down-regulated or lower (321):
Slc6a13, Sult1e1, Lhpp, Cops9, Cyp2f4, Glod5, Pyroxd2, Ubl3, Tars1, Canx, Selenop, Ndufs7, Psmg1, LOC120101643, Inhbe, Ces1c, Gucy1b2, Glul, Ctsf, Psmb9, Cavin3, Stmp1, Nsdhl, Dnase1l3, Mpc1,
G0s2, Stac3, Ahcy, Fads2, Tsku, Psmc1, Acly, Mgst1, Snx3, Psme1, Grhpr, Rab29, Plg, Tpt1, Mgat4b, Gc, Apcs, Psme2, Diaph1, Pemt, Baat, Serpina3c, Cdc42, Adh1c, Rnase4,
Dstn, Acadm, Selenow, Use1, Akr7a3, Trap1, Pccb, Acaa2, Cyp3a18, Sc5d, Hadh, Tubb4b, Qprt, Fahd2a, Rpl10, Wbp2, Comt, Hp, Srsf11, Secisbp2l, Gclm, Sdhb, Dmgdh, Mtarc2, Rcbtb2,
Cth, Xylb, Prph, Fabp1, Rpl12, Mtarc1, Prodh2, Gnmt, Ctsc, Asgr2, Pnp, Ces1e, Khk, Cyp2c6, Mrpl16, Ei24, Ldha, Myh9, Gstm1, Gsta3, Suclg1, Pigr, Pxmp2, Mgmt, Ftcd, Lamtor2,
Calm2, Dgat2, Zfp36l1, Aldh3a2, Kank1, Zfand6, Ugp2, Ephx2, Upb1, Avpr1a, Alad, Slc19a2, Sypl1, Igfbp3, Prlr, RGD1564906, Pon2, Srd5a1, Adi1, Plpp3, Echdc2, Pgrmc1, Gclc, Tent2, Pgrmc2,
Nit2, Nme3, Cdo1, Fabp7, Fcna, Erlin1, Slco1a1, Selenbp1, Cyp2c11, Cela1, Cxcl12, Fads1, Rnf130, Acss2, Cyp4f6, Cyp2a2, Bri3, Nipsnap3a, Slc22a1, Ccdc47, Clpx, Hacl1, Cdip1, Gjb1, Csrp1,
Ugt2b15, Abhd14b, Cpq, Acox1, Ebp, Serpind1, Ehhadh, Plk2, Stmn1, Slco2b1, Dhtkd1, Dhrs3, Dio1, Dpp4, Naxd, Acaa1b, Ephx1, Map2k5, Prdx1, Hprt1, Hmgn1, Phb2, Gckr, Slc25a20, Alas2,
Otc, Tsc22d1, Slc10a1, Rida, Ang, Tmbim6, Cideb, Tcp1, Cbr4, RGD1565157, Arhgef19, Pnrc1, Abcc2, Nt5e, Apoc1, Tmem256, Wfdc2, Hsd17b2, Sod1, Popdc2, Dcxr, Gsta2, Id2, Rnf128, Atp5f1c,
Apoa2, Eif5, Abat, Spp2, Lypla1, G6pc1, Nlgn2, SULT1C1, Urod, Isca2, Hao2, Prodh1, Osgin1, Adhfe1, Enpep, Ethe1, Nrep, LOC100910973, Crem, Lyplal1, Ptgr1, Mcee, Cebpa, Pmvk, Txn1,
Ddc, C9, Gstt3, Sult2a1, Retsat, Crot, Acat1, Sparc, Decr1, Lipc, Chmp5, Msl2, Tst, Akr1c14, Swi5, Kmo, Fasn, Cyp2e1, Mrps23, Prg2, Vegfa, Hmga2, Insig2, Acadl, Macrod1,
Nr1h4, Aldh6a1, Slc37a4, St3gal6, Acsl1, Ugdh, Ankrd13c, Adtrp, Pon1, Rbp1, Acsl4, Gamt, Hibadh, Cyp7a1, Sub1, Nfe2l2, Carhsp1, Bckdhb, Bkgd, Pecr, Gk, Xpo7, Maob, Fbxo7, Aox1,
Pgk1, Sccpdh, Lias, Atp5mc2, Cyp51, Kynu, Ccl6, Mif, Tacr1, Cd74, Rdh11, Fah, Eci3, Uqcrc2, C5l1, Rnf19a, Akr1d1, Ppp1r3c, Cyb5a, Pkdcc, Cmbl, Mrps35, Acy1, Rarres2, Ivns1abp,
Scp2, Ca3, Apoe, Csad, Fth1, Tsen34, Aadac, Dpys, Znrf1, Gbe1, Abcb11, Snw1, Dynlt3, Prpsap2, RT1-Da, Adora3, Notch2, Fmo1, Hacd2, Ppdpf

Gene list: Sulindac-132 mg/kg in Corn Oil-Rat-Liver-5d
